NANOGNB
Homo sapiens, CM4AI KOLF21J CRISPRi Gene Perturbation Atlas, Harmonizome

Up-regulated genes (194):
GOLGA8R AMPD1 CSTA FNDC8 SPINK13 MAP3K7CL MAEL SLFN12L FAM153A GOLGA8M DDX20 LRRC55 NR2F1 KCTD17 TMEM225 ZNF281 H2BC3 GPT2 GPR52 DLGAP1 BTC NDRG1 DCN LYZL4 NXPH4
SPDYE9 CAMK2B KCNQ3 ACTL6B ETV3L UGT2B4 CHRNA1 NDE1 GPT IGFL3 PKDREJ ARL5C EFCAB9 KCNRG HRG CDKN2A LOX ANKRD34A HRCT1 BMPER GPRC5D TG RNF113B HK3 RAB1A
UPB1 PTPRQ FGL2 G6PC1 SKOR2 DRC4 APLNR CEP43 GJD4 GSTT2 AKR1D1 HTR6 KCNK4 ARRDC2 VN1R2 PPP2R5D WDR17 ZNF597 PSMG1 RIPK3 CETP CD19 LCT NRAP GPR84
C7 C4orf17 PVALEF TNFSF15 PRSS55 LRTM3 CD80 FAM167A PSMB6 TRIM50 PLP2 LRRC73 LRRC25 OR2AJ1 ZCCHC24 KASH5 MYOM3 CIMIP2C RNASE6 OTUD3 SLC16A7 C5orf46 ALPG TFAP2B CTRC
PEAR1 CPB2 ADGRG4 WDR93 OR9Q1 TTC9C HLA-DQA2 GOLGA8S SLITRK6 IL10RA MAPK8IP3 SPATA4 PGAM4 IGSF9B GOLGA8B CELA2A OTOS CPA3 SMIM45 CHIT1 GFRA3 VAX2 MAN2A2 SMIM43 CCNO
GOLGA6D TUBA3E ERBB2 DNAI7 PGBDF HNRNPLL DDX46 PCDHB11 TEX36 TMEM270 UROC1 TUBB3 ABCC11 TRIM55 PLIN1 LTB OR3A1 CD79A RDH8 COL6A5 SMIM47 DNAJB7 SPEGNB BHLHA15 SLK
COMMD5 YIPF7 TTR TEX38 DNAJB13 PHF24 ALDH3B1 SLC34A1 PRELP SPINK14 TMEM121 ACER1 KRTAP4-1 MAB21L3 DRC5 OXT ALDH3A1 EPHB3 KNG1 CLDN2 LCN12 RHCG TGM6 YPEL5 LAMP5
ALOX15B ZAR1L SLITRK1 NKX2-6 TYROBP ACP4 PPP1R42 DUXB OR11G2 FOXRED1 TAS2R41 DRC8 DLK1 AWAT1 PPARD ARX PABIR3 ABCC9 PTGER1
